Gene set: Expression In Caudate Nucleus Of 12 Mon HdhQ150 HD Mice GSE32417
Species: Mus musculus
Database: Enrichr library HDSigDB Mouse 2021
Study: GSE32417
Set type: gene signatures collected for Huntington's disease research
Resource: https://www.hdinhd.org/

Genes (38):
- Osbpl8 (oxysterol binding protein-like 8)
- Rgs14 (regulator of G-protein signaling 14)
- Cntn5 (contactin 5)
- Tmc3 (transmembrane channel-like gene family 3)
- Gabra2 (gamma-aminobutyric acid type A receptor subunit alpha 2)
- Chrna4 (cholinergic receptor, nicotinic, alpha polypeptide 4)
- Slc4a11 (solute carrier family 4, sodium bicarbonate transporter-like, member 11)
- Ddit4l (DNA-damage-inducible transcript 4-like)
- Ryr1 (ryanodine receptor 1, skeletal muscle)
- Rbp4 (retinol binding protein 4, plasma)
- S100a10 (S100 calcium binding protein A10 (calpactin))
- Krt9 (keratin 9)
- Dusp18 (dual specificity phosphatase 18)
- Gpr6 (G protein-coupled receptor 6)
- Kcng1 (potassium voltage-gated channel, subfamily G, member 1)
- Trank1 (tetratricopeptide repeat and ankyrin repeat containing 1)
- Homer1 (homer scaffolding protein 1)
- Sfmbt2 (Scm-like with four mbt domains 2)
- Htr1b (5-hydroxytryptamine (serotonin) receptor 1B)
- Ciart (circadian associated repressor of transcription)
- Rgs11 (regulator of G-protein signaling 11)
- Insig1 (insulin induced gene 1)
- Cnr1 (cannabinoid receptor 1)
- Ppp4r4 (protein phosphatase 4, regulatory subunit 4)
- Plk5 (polo like kinase 5)
- Abi3bp (ABI family member 3 binding protein)
- Neto2 (neuropilin (NRP) and tolloid (TLL)-like 2)
- Penk (preproenkephalin)
- Gpx6 (glutathione peroxidase 6)
- Cntnap3 (contactin associated protein-like 3)
- Phex (phosphate regulating endopeptidase homolog, X-linked)
- Gpr52 (G protein-coupled receptor 52)
- Camk1g (calcium/calmodulin-dependent protein kinase I gamma)
- Pde10a (phosphodiesterase 10A)
- Scn4b (sodium channel, type IV, beta)
- Pdp1 (pyruvate dehydrogenase phosphatase catalytic subunit 1)
- Egr2 (early growth response 2)
- Dusp14 (dual specificity phosphatase 14)
